# fludrocortisone-282

Organism: Homo sapiens
Source: Enrichr library Old CMAP
Set type: genes differentially expressed after treatment with a drug or compound
Resource: http://www.broadinstitute.org/cmap/

Up-regulated or higher (100):
ABR ADGRG1 ADM2 AGFG2 AGK ARNT ASCL1 ATP2B2 ATP5MC2 ATP8B2 ATXN8OS BCL6 C2CD2L CALR CD44 CENPI CLCN7 CLIC5 COL4A5 CTNS CYP2B7P DAXX DMWD DND1 DTX3
E2F1 EIF4EBP2 EMX1 FAHD2A FAM86C1P FOSL2 GDPD5 GJB3 GNB1L GPX2 HNRNPL HRH1 IL22 ITGB5 KMT2A LBH LLGL1 LMTK1 LOC92249 MAOA MBNL2 MUC2 MXRA8 MYH8 MYL6
NAP1L1 NR2F1 NUDT4 NXT2 OPCML PADI1 PAPPA2 PCOTH PCTP PHKA2 PHLDB1 PIK3R3 PLCD1 PLEKHG3 PRLH PRRC2A PRRC2C PRSS53 PRY PXN RARA RCAN1 RHO RNGTT RPUSD2
SEC23B SERHL2 SH3BP2 SMG7 SOD2 SPAG11A ST6GAL1 SUPT6H TCN1 TGM5 TNFRSF10B TRAF3 TRBC1 TRD TRIO TRIP11 UBE4B USP20 UTY VPS39 WAS ZBED1 ZBTB7A ZNF264 ZNF43

Down-regulated or lower (100):
NDUFB1 NPFFR1 KCNJ10 GALR3 KRT23 CSF1R CCDC71 NUDT1 KPTN PREX2 TMEM127 SLC6A13 PTK6 PIKFYVE WASHC3 SMCO4 AQP8 TMEM53 GPATCH1 CRYBB2P1 SGTA DCP1A TCTN1 SLC27A5 SLC68A1
BATF3 RIN2 CGREF1 ALOX12P2 TET3 BCL10 RASIP1 RCVRN ZNF432 IGKV1D-13 PCP4 ENO3 RRAS WDR13 ATF3 CTNNA3 LOC728683 MMP17 PACSIN3 AKIRIN1 YJU2 GPA33 STARD8 SOX21 PCMTD2
FNDC11 ZNF180 FANCF PLCB3 PLGRKT KIR3DS1 MYL3 ROPN1B POLD4 PDE6A ADIRF TMA7 LGALS1 CD3D HMX1 ADGRE1 ZNF562 PSMB10 H4C5 REC8 HDAC7 GNAI2 H4C11 SEMA4D PRAME
AAAS H3C8 STBD1 MAGOHB RBX1 SIGLEC15 LINC00574 LINC03124 SCUBE3 NDUFA1 TNFRSF8 RPL10L TOE1 SSTR4 VENTX SMAD5-AS1 CHN1 GPRASP3 POLR2I ONECUT2 S100A4 OR7E47P WNT7A UQCRQ TFAP4
